Set: Panobinostat_HS-578T
Species: Homo sapiens
Database: Harmonizome dataset Tahoe Therapeutics Tahoe 100M Perturbation Atlas
Description: Panobinostat perturbation in HS-578T cell line (Tahoe Therapeutics)
Set type: drug perturbation
Association: gene-drug perturbation associations by differential expression of gene following drug perturbation
Measurement: gene expression by RNA-seq

Increased expression (100):
- COL6A3 (collagen type VI alpha 3 chain)
- MYH9 (myosin heavy chain 9)
- NDRG1 (N-myc downstream regulated 1)
- FN1 (fibronectin 1)
- EXT1 (exostosin glycosyltransferase 1)
- TRIO (trio Rho guanine nucleotide exchange factor)
- PABPC1 (poly(A) binding protein cytoplasmic 1)
- CD44 (CD44 molecule (IN blood group))
- COL1A1 (collagen type I alpha 1 chain)
- VIM (vimentin)
- ENO1 (enolase 1)
- ASPH (aspartate beta-hydroxylase)
- TM4SF1 (transmembrane 4 L six family member 1)
- PLEC (plectin)
- ALCAM (activated leukocyte cell adhesion molecule)
- TMSB4X (thymosin beta 4 X-linked)
- EEF2 (eukaryotic translation elongation factor 2)
- STC1 (stanniocalcin 1)
- APP (amyloid beta precursor protein)
- CLIC4 (CLIC family member 4)
- INHBA (inhibin subunit beta A)
- P4HA2 (prolyl 4-hydroxylase subunit alpha 2)
- SMYD3 (SET and MYND domain containing 3)
- CALU (calumenin)
- PGK1 (phosphoglycerate kinase 1)
- DPYD (dihydropyrimidine dehydrogenase)
- CAVIN1 (caveolae associated protein 1)
- KMT2C (lysine methyltransferase 2C)
- CALM2 (calmodulin 2)
- RUNX1 (RUNX family transcription factor 1)
- PJA2 (praja ring finger ubiquitin ligase 2)
- GBE1 (1,4-alpha-glucan branching enzyme 1)
- ANXA2 (annexin A2)
- PTTG1IP (PTTG1 interacting protein)
- CNKSR3 (CNKSR family member 3)
- DCBLD2 (discoidin, CUB and LCCL domain containing 2)
- DYNC1H1 (dynein cytoplasmic 1 heavy chain 1)
- SHB (SH2 domain containing adaptor protein B)
- MT1X (metallothionein 1X)
- ITGB1 (integrin subunit beta 1)
- HSP90AB1 (heat shock protein 90 alpha family class B member 1)
- NAP1L1 (nucleosome assembly protein 1 like 1)
- FBXO32 (F-box protein 32)
- PKIA (cAMP-dependent protein kinase inhibitor alpha)
- ANLN (anillin, actin binding protein)
- CTSB (cathepsin B)
- YWHAZ (tyrosine 3-monooxygenase/tryptophan 5-monooxygenase activation protein zeta)
- PRKCA (protein kinase C alpha)
- RPS8 (ribosomal protein S8)
- HIF1A (hypoxia inducible factor 1 subunit alpha)
- COL6A2 (collagen type VI alpha 2 chain)
- FGFR1 (fibroblast growth factor receptor 1)
- SLC6A6 (solute carrier family 6 member 6)
- PAG1 (phosphoprotein membrane anchor with glycosphingolipid microdomains 1)
- FAM162A (family with sequence similarity 162 member A)
- EPB41L2 (erythrocyte membrane protein band 4.1 like 2)
- CCDC47 (coiled-coil domain containing 47)
- LMNA (lamin A/C)
- CAP1 (cyclase associated actin cytoskeleton regulatory protein 1)
- DST (dystonin)
- PKM (pyruvate kinase M1/2)
- CORO1C (coronin 1C)
- FYN (FYN proto-oncogene, Src family tyrosine kinase)
- FOXP1 (forkhead box P1)
- AHCYL1 (adenosylhomocysteinase like 1)
- KDM3A (lysine demethylase 3A)
- DPYSL2 (dihydropyrimidinase like 2)
- UBE2O (ubiquitin conjugating enzyme E2 O)
- ACTN4 (actinin alpha 4)
- ATXN1 (ataxin 1)
- SPTBN1 (spectrin beta, non-erythrocytic 1)
- RRBP1 (ribosome binding protein 1)
- IER3 (immediate early response 3)
- SEMA3C (semaphorin 3C)
- TSPAN5 (tetraspanin 5)
- CD59 (CD59 molecule (CD59 blood group))
- PHC2 (polyhomeotic homolog 2)
- RACK1 (receptor for activated C kinase 1)
- FBXL13 (F-box and leucine rich repeat protein 13)
- SEPTIN9 (septin 9)
- ELL2 (elongation factor for RNA polymerase II 2)
- MMP16 (matrix metallopeptidase 16)
- STC2 (stanniocalcin 2)
- TPM4 (tropomyosin 4)
- NABP1 (nucleic acid binding protein 1)
- ACSL3 (acyl-CoA synthetase long chain family member 3)
- COL5A1 (collagen type V alpha 1 chain)
- CRIM1 (cysteine rich transmembrane BMP regulator 1)
- PTK2 (protein tyrosine kinase 2)
- CANX (calnexin)
- NGLY1 (N-glycanase 1)
- SFTPA2 (surfactant protein A2)
- ARHGEF12 (Rho guanine nucleotide exchange factor 12)
- TXNRD1 (thioredoxin reductase 1)
- LMAN1 (lectin, mannose binding 1)
- GPHN (gephyrin)
- COL3A1 (collagen type III alpha 1 chain)
- ASAP1 (ArfGAP with SH3 domain, ankyrin repeat and PH domain 1)
- MPRIP (myosin phosphatase Rho interacting protein)
- AMOTL1 (angiomotin like 1)

Decreased expression (100):
IGFBP3 HSP90B1 CALR CDH13 HMGA2 PDE10A HSPA5 FNDC3B PSD3 SERPINE1 KCNMA1 LOX DPYSL3 FTH1 LOXL2 GLIS3 VEGFC MAP1B PAPPA MAGI2 VCAN HSP90AA1 NAV1 SQSTM1 KLF7
NRP1 EDIL3 TGFBI DOCK5 RBMS3 LHFPL2 PARP14 ADAM12 SPOCK1 MTSS1 HERPUD1 FBN1 PDLIM5 CXCL8 GRB10 PTPN12 LPP CADM1 EGFR MRPS6 RAB2A ZBTB38 PRELID2 P4HB VPS13B
CPQ PDE3A ZEB2 CLMP PDIA4 HIPK2 CYB5R3 LOC112694756 ZFPM2 POTEF IL6 ZNF644 TFG TAPBP SENP6 PLSCR1 ITGA5 PTBP2 INSIG1 TRAM1 MBNL1 CRISPLD2 MX2 BAIAP2 STAT1
HAS2 ANO6 NRIP1 RBPMS ITGB3 PPP3CC MAP1LC3B JAK2 AXL COPA ITCH MACF1 TRPS1 SEC24D WWTR1 IFI44L SLC5A3 SEC23A RYBP RFTN1 TNS3 ARID1B WASF2 RICTOR LRCH3
